NFKBID
Homo sapiens, CM4AI KOLF21J CRISPRi Gene Perturbation Atlas, Harmonizome

Up-regulated genes (248):
MAP3K19, KLF2, NPR3, SLC10A6, MINAR1, OR56A3, PADI1, ESPNL, TCAP, MTBP, MST1R, OASL, FADS6, DCAF12L2, MYO7B, ASB14, GPR149, SP6, UBA7, LYL1, COL9A2, SPI1, SPAG8, TIMM10B, C1QTNF2,
NFIC, TGM4, TBX20, ANGPTL5, FAM43B, MS4A4A, FOSB, COQ2, MPC1, GALM, CLDN18, SOX14, FNDC8, MTTP, PURA, ARR3, OR1B1, COL20A1, EPSTI1, AGT, PRAG1, MUC22, C19orf25, SETDB2, CRYGN,
ANGPTL3, LIMS4, MSX1, DPM3, RIPPLY2, CNNM3, GTPBP10, LGR5, DAO, SCNN1D, ASCL3, NUDT21, MAGEA3, FMO3, TAS2R13, NANOS3, CXCR6, ZNF804A, ELF4, RASSF10, WFDC1, CARF, ZNF490, GSTT2B, MAP2K7,
TMEM151A, HNF4A, GFI1B, VRK1, SNPH, SETSIP, DDX21, WNT2, VSIR, B3GNT6, DEFB124, SPATA31G1, CTNNA3, PLCD4, FAM9C, PPL, MZB1, SLC51B, MUCL3, SGCG, TMEM215, C5orf58, REC114, PKP1, CBLIF,
SMIM35, CAV2, IL11, CHTF8, PDE1B, ATP6V0D2, HSD17B1, CPB1, SLIT2, AGXT2, ZMYND12, BEX1, ELAVL4, TLX2, AFG2A, ELAVL2, H2AC1, EXOC1L, B3GALT1, FBXW7, SMIM22, FAM186B, ITGB2, TM6SF1, ATOH1,
TMPRSS15, FLRT3, NTSR2, NPAS1, TBXA2R, TIPRL, CASP2, ITGA5, KLK12, GRM2, TGM3, PLPP4, B3GLCT, SH3TC2, BAIAP3, DRC1, DBT, NOX1, SLX1A, HIGD1C, SLC16A8, ATP5IF1, USP50, ARPP21, CHRDL1,
DAW1, P2RX1, CNGB3, FER1L6, SYT6, DST, JCHAIN, PRSS21, FAM90A26, RFX3, TMEM213, SHE, CASQ1, BAAT, WAS, C6orf163, ARL5C, MTO1, TSPYL4, DNAH8, C1orf162, ATOH8, FGR, GPBAR1, GCGR,
LMOD3, TRIM55, PPIL3, REM1, ZC3H4, QTMAN, FABP9, NDUFV3, TSACC, APOBEC3H, PRPF18, SIDT1, XIRP2, ATP2B3, TTC16, DMP1, MAEL, HORMAD1, SULT1C4, ACP7, NDRG1, C10orf67, MAGEB3, MT1G, ADRB2,
ADAD2, ANKRD2, MBD3L1, MST1, EMCN, DND1, SPINK14, DYTN, RHAG, EIF4E1B, SPMAP2L, BARX2, TPPP2, KMO, SLC22A11, MATCAP2, C1QTNF9B, GLIPR1L2, LTBP2, TXLNB, ROBO4, ASB9, ASMTL, ARC, PTGDR,
TEX53, CCDC170, NUDT19, FBLN5, SPHK1, CIMIP7, RASA4, SPOCK2, CT55, PMM1, PTX3, NAA40, DHX33, C10orf90, HOXD1, DPPA3, ADRB3, F2RL2, FGL2, INTS11, TSEN34, TMEM100, CNN1
